Gene list: GSE223893_1_v_9_setd2_human
Species: Homo sapiens
Database: Harmonizome dataset RummaGEO Gene Perturbation Signatures
Description: 786 0 setd2 wt cell dac100nm+bmn10nm renal line clear carcinoma vs 786 0 setd2 ko cell dac100nm+bmn10nm renal line clear carcinoma (RummaGEO, )
Study: GSE223893
Link: https://rummageo.com/term-search?q=GSE223893
Set type: gene perturbation
Association: gene-gene perturbation associations by differential expression of genes across RNA-seq samples from NCBI GEO
Measurement: gene expression by RNA-seq

Increased expression (484):
DPY19L3, GLIPR1, HAPSTR1, OXR1, AP3M1, BAHCC1, PDE8A, VWA8, ZNF140, CTAGE8, MAPK9, MYO5A, PLEKHA1, SRPK1, ZFP3, CRACR2A, RPGRIP1L, RHOQ, XRCC2, PTGES2, XPNPEP3, PELI2, TMEM117, GSG1L, EIF1AY,
ATF4, ZNF789, SLC25A32, TGFBR1, MAN2A1, RAD54B, OR2A7, BID, PLEKHA3, PTCHD4, MECP2, NRXN3, LRP12, DCHS2, LONRF3, INPP5A, SELENOP, MCMBP, ZNF808, TRMU, BICD1, SLC7A2, SND1, SPAG1, SFXN2,
APLF, H2BC4, RBM28, IRF6, OSBPL1A, STK32B, ZFY, MSRB3, RUNDC3B, INSYN1, NWD2, ULK2, NUTM2D, SNX31, SCML1, SKAP1, KDELR3, TSLIG3A, LPP, PRTG, STC2, CDK14, ENPEP, PTPN18, PCM1,
CCDC186, NDNF, SH3GLB1, TM9SF2, TBC1D31, SYT15, SMC5, ZNF586, H2BC9, CLOCK, SH3PXD2A, ADO, SPTBN1, PPIL2, TRPV4, CALML4, TMTC2, TMEM39A, SH3PXD2B, ZHX3, DGKI, COG3, RAB32, RPS4Y1, PABPC1,
PAXIP1, CORO2B, PRKDC, SCARF2, MAGEH1, MAOA, H1-1, ZNF611, CALU, SEC24A, EIF2AK3, JMJD1C, MARK1, ZBTB38, FBXL4, TOX4, TMEM71, KLF12, IL17RA, SLC25A6, ETS1, ETFDH, STK39, CREB3L2, SERINC3,
BCAP31, CDC50A, CXXC4, ZNF275, ERMN, SNX19, KMT2E, TMTC4, POLE4, ENTREP2, GALNT3, MFSD6, HECTD4, EXPH5, CASK, KCNJ15, VBP1, PRODH, NCOA4, WDR91, KLHL2, CNRIP1, CEP83, TFAM, ARHGDIB,
TMEM192, SSR1, CAMK4, MTHFD2, PTPN20, TXNRD2, DBF4, UTY, COG6, C5orf46, REV1, C4orf46, SLC35B4, DENND11, VAPB, GOLGA3, ARHGEF35, NEK6, DCAF17, FRG2C, CBR4, TBC1D1, FSBP, MGAT5, VEPH1,
ARFGEF3, CRACD, C1orf21, RNLS, BUB3, ARHGAP19, AKR1B15, ARIH1, LRRC34, FRMD6, C6orf141, AGAP9, KLHDC10, VSIG10, KCTD7, UGT1A7, RAPGEF2, RHEB, CDC45, PLCL2, RAD50, DUSP9, BRIP1, KDM5D, ARHGAP42,
MKI67, SLC12A2, TAF12, ATP11B, KALRN, DSPP, PMM2, CALD1, COG5, EPB41L3, NEK1, CPAP, KIF20B, MTUS1, CCNQ, IQGAP1, PCDH9, CD200R1L, ITPR2, RPS6KA2, LPAR4, UCHL1, WNT7A, ARL3, ATAT1,
TMEM26, TUG1, PLGLB1, UGGT2, GPR155, NPIPB5, INPP5F, SLC1A4, SLC17A5, USO1, NPAT, NRBF2, MAP3K20, ECE1, ZNF568, KMT2C, TTC3, GRAMD2B, EEF1AKMT3, STK32C, INHBB, DHFR, ADAM23, SEC31A, LYSMD3,
TGOLN2, H3C7, KCMF1, ERV3-1, F2RL2, HOOK3, LNPK, POC1B, UBL4A, CPXM2, CLCN4, ZNF665, ITGB8, PHETA2, OR6F1, BTAF1, ACSL1, DHDDS, CASP3, MED15, TTC21B, SAMD4A, MFAP3L, UBR3, IQCB1,
ACSM4, ALMS1, LPCAT1, SLITRK2, KLRF1, SP3, DIAPH3, CHD1L, FER, SPON1, H4C15, VSIG1, COMT, ZNF506, VKORC1L1, FAM50A, TGFB1I1, ASAP1, IFRD1, PLEKHO1, ZHX2, INSYN2B, TRRAP, DGCR8, FLG,
ENTPD7, CMC4, AFF2, AKAP11, DNAJC25, PGM3, SPOCD1, RCCD1, APOLD1, ZNF250, EEF1AKMT1, PLIN4, FLNA, SCFD2, REEP3, H1-5, IKBKG, BIRC6, ODF2, ALDH18A1, NIPAL2, CNOT6L, BAIAP2L1, PLPP5, TMEFF2,
USP9Y, NAF1, STOM, FRY, TMLHE, ZNF655, GDI1, PXDN, SHISAL1, PAPSS2, UBE2E3, SLC13A3, ZNF33B, GFPT1, PLCL1, MDFIC, PPM1F, TMEM47, FOXO1, CADM1, TMEM263, POLH, RAC2, PPP2R2D, SLFN13,
CHST2, COL8A1, CPLANE1, MID1IP1, NRIP3, PI4KA, TOX, SBDS, SLC35B3, TFRC, AMOT, MDGA2, ATP6AP1, RPL15, TIMM10B, TANGO2, RCSD1, CD163L1, MACO1, SUN2, ATM, NLGN4Y, TFPI, ARPC2, RTL10,
DOCK9, VMA21, ITFG2, DPYSL4, PCBD2, UAP1, NUDT3, TTLL11, MARVELD1, NAA10, KMT2A, CDK1, UBE2C, FAR2, GNB1L, BRCC3, LRRC32, BCS1L, CD59, GALNT5, TMEM214, TFCP2, MYCBP2, BTRC, CENPU,
NEDD4, ZNF521, SYT15B, ARMC10, GINS2, UBE2J1, MCTP2, MTM1, PITHD1, NHLRC2, DCAF16, MMP16, GRID1, TENM2, AK4, POFUT1, ITGA11, ZNF43, CLEC4E, KCNQ5, OAT, ATL3, TAGLN, USP34, TRIO,
PHTF2, PARVA, PTPRE, ARL2BP, DNAH5, ARTN, HELLS, LMO7, VAMP7, POLR3A, SLC1A3, ALG5, MYH9, ATRNL1, TACC1, COL13A1, AS3MT, ACTA2, DUS4L-BCAP29, RINT1, MPV17, DNAJC3, SESTD1, CKAP2, GPC5,
FGF1, MTCL2, FGF5, TNFRSF13C, DDX3Y, AZIN1, NKX2-1, NOP14, TP53RK, MON2, DERL1, RASSF4, ICAM3, PPP1R14C, CYTIP, DIS3, NHSL1, CENPF, ADI1, SP5, DYNC1I1, SLC30A5, MCUR1, PCDHGA11, CDKL5,
TAF5, ENOX1, CYFIP1, DNAJC10, ZNF22, NEGR1, PDXDC1, BLM, PDS5B

Decreased expression (1220):
A4GALT, AARSD1, ABCA1, ABCA3, ABCC3, ABCD4, ABCF3, ABCG2, ABHD15, ABHD16A, ABI1, ABI3, ABTB3, ACACB, ACADVL, ACBD4, ACCS, ACE, ACKR4, ACP2, ACSF2, ACSM5, ACSS1, ACTRT3, ADAM19,
ADAMTS10, ADAMTS12, ADAR, ADCY7, ADGRE1, ADGRG1, ADPRM, ADPRS, AGA, AGAP2, AGBL2, AGPAT5, AHNAK2, AIFM2, AJAP1, AKAP8L, AKR1C1, ALAS1, ALDH3B1, AMBRA1, AMIGO1, ANAPC11, ANKRD29, ANKRD37, ANKRD40,
ANKRD42, ANKRD6, ANKRD9, ANPEP, APBB1, APH1B, APLP1, APOL3, ARAF, AREG, ARHGAP12, ARHGAP23, ARHGAP39, ARHGEF10, ARHGEF15, ARHGEF18, ARHGEF3, ARHGEF39, ARHGEF9, ARL14EPL, ARL4D, ARMCX5, ARSD, ARSI, ASAP3,
ASPNAT, ATP2A3, ATP5MC1, ATP6V0A1, ATP8B2, ATPAF2, ATRIP, ATXN7, ATXN7L1, ATXN7L3, AVL9, B3GALNT1, B3GNT2, B3GNT7, BAIAP2, BBS5, BCKDHA, BCL3, BDKRB1, BECN1, BLVRB, BNIP5, BRCA1, BRSK1, BTBD6,
BTBD8, BTBD9, BTC, C10orf90, C11orf68, C11orf86, C14orf132, C17orf58, C17orf67, C1GALT1, C1orf56, C1RL, C20orf96, CA13, CA9, CABYR, CACNA1C, CACNB3, CACNG8, CALCOCO1, CALCOCO2, CALHM3, CAMK2A, CAMTA2, CANT1,
CARHSP1, CASC3, CBR1, CCDC106, CCDC180, CCDC200, CCDC24, CCDC33, CCDC43, CCDC69, CCDC97, CCL26, CCL5, CCM2, CCNJL, CCZ1B, CD70, CDA, CDC14A, CDC25B, CDC42EP4, CDC6, CDK12, CDK20, CDK5R2,
CDK5RAP3, CDKN2AIP, CEACAM1, CEBPA, CELSR2, CELSR3, CEP72, CERCAM, CES2, CFAP251, CFAP46, CFAP97, CGB2, CGB8, CHMP6, CHN1, CHRNA5, CHST11, CHST13, CHTF8, CIB2, CISD3, CLASP1, CLBA1, CLDN23,
CLDN7, CLN8, CLPTM1, CLTC, CLU, CMKLR2, CNBD1, CNOT7, CNTNAP1, COA3, COASY, COCH, COG1, COL1A1, COL4A5, COL5A3, COL6A1, COL6A2, COLEC12, COMMD3, COMMD4, COPRS, CORO6, COX11, COX19,
COX6B2, COXFA4, CPEB1, CPT1C, CRADD, CREB3L1, CREB3L4, CRLF3, CSF1, CSNK1D, CSPG4, CSTB, CSTF2, CT45A1, CT45A10, CT55, CTAG2, CTDP1, CTHRC1, CTSA, CTSD, CTSH, CTSO, CTSV, CTTN,
CUEDC1, CUL9, CWC25, CXCL10, CXCL11, CYB5A, CYB5D2, CYP26B1, CYP27B1, CYP2J2, CYP4A22, CYP4F11, CYP4V2, CYP7B1, CYSTM1, CYTH1, CYTH2, DAAM2, DAB2IP, DACT1, DALRD3, DBF4B, DBNDD2, DCAKD, DCP1A,
DCTD, DDO, DDX52, DDX56, DENND2B, DENND4B, DES, DGKE, DGKG, DHDH, DHRS13, DHTKD1, DHX16, DHX40, DHX58, DHX8, DIRAS1, DLL3, DLX4, DNAAF11, DNAAF5, DNAH11, DNASE2, DOCK10, DOCK11,
DOCK3, DOCK6, DPH1, DPY19L1, DRC4, DSC3, DTX3, DTX4, DUSP3, DVL2, DYNC2I2, DYNLL2, DYNLT2B, EAF1, EBF3, ECHDC2, ECSIT, EFEMP2, EFNB1, EFTUD2, EGFL7, EHD1, EHD2, EHMT2, EIF1,
EIF4A3, EIF4E3, ELFN1, EME1, EML2, EMP1, EMP3, ENDOD1, ENDOV, ENPP4, EPB41L4A, EPDR1, EPHB1, EPHB2, EPN2, EPOR, EPX, ERAL1, ERBB2, ERICH1, ESPL1, ETNK2, ETV1, EVC2, EVI5L,
EXOC7, EXOC8, FAAH2, FADD, FAM117A, FAM120AOS, FAM133A, FAM20C, FAM222B, FAM234B, FAM241B, FAM50B, FAM86B1, FAM89A, FANCF, FASTKD4, FAT1, FBF1, FBH1, FBP1, FBXL20, FBXL7, FBXO25, FBXO32, FBXO41,
FBXO44, FBXO45, FCHO1, FCHSD1, FES, FHIP1B, FIGNL1, FKBP1B, FLCN, FLOT2, FLT1, FLT3LG, FLT4, FMNL1, FN3K, FN3KRP, FOSL1, FOXF2, FOXN1, FRAT1, FRRS1, FSD1, FSTL5, FYB1, FYCO1,
FZD4, G6PC3, GAA, GAB3, GABRB3, GALK1, GALM, GALNT18, GAREM2, GATA3, GATA6, GBA2, GBP4, GCNT3, GDAP1, GDPD1, GGA3, GHDC, GJD3, GLMP, GNA12, GNG4, GNGT2, GNMT, GOSR1,
GOSR2, GP1BA, GPATCH8, GPC2, GPR108, GPR137B, GPR158, GPR160, GPR37, GPR78, GPRASP2, GPRC5D, GRB10, GRB14, GRB2, GREM1, GRIA2, GRIN2B, GRIN2D, GRINA, GRIP2, GRIPAP1, GRK3, GRN, GSTA4,
GSTM3, GSTT2, GTPBP1, GTPBP2, GTSF1, HACD1, HAPLN3, HAS3, HCN3, HDAC5, HDX, HECW1, HERC5, HEXD, HEXIM1, HEXIM2, HINT2, HLA-A, HLA-DMA, HLA-F, HMGN5, HNRNPLL, HOOK2, HOXA11, HOXA7,
HOXB13, HOXB2, HOXB3, HOXB4, HOXB5, HOXB6, HOXB7, HOXB8, HOXC6, HROB, HSD17B12, HSD17B4, HSH2D, HSPA1A, HSPA1B, HSPA2, HYKK, ICA1, ICAM5, ID1, IFI27L2, IFI30, IFI35, IFIT2, IFNLR1,
IFT20, IGDCC4, IGF2BP3, IGFBP6, IGHMBP2, IHO1, IL10RB, IL11, IL15RA, IL20RB, IL22RA1, IL27RA, IL31RA, IL7, INPP5B, INPP5J, INPP5K, INTS15, IP6K1, IQCE, IRF1, IRF2BP1, IRF2BPL, IRF3, ISG15,
ISG20, ITGA3, JADE2, JOSD2, KANSL1, KAT2A, KAT7, KBTBD2, KBTBD8, KCNJ10, KCTD2, KDM2A, KDM4D, KDM5B, KIAA0040, KIAA1217, KIF13B, KIF18B, KLF13, KLF4, KLHL11, KLHL13, KLHL7, KPNA7, KRT4,
KRTCAP2, KSR1, KY, L3MBTL1, L3MBTL4, LAMTOR5, LARGE1, LASP1, LAYN, LBHD1, LDHC, LEF1, LGALS3BP, LGALS9, LINC02610, LLGL1, LMF1, LMNA, LMTK3, LPAR5, LRCH2, LRFN3, LRP10, LRP5, LRRC37A2,
LRRC37B, LRRC59, LSM5, LTB4R, LTBP3, LYPD6, LYRM9, LYSMD2, MAD2L1BP, MADD, MAGEA1, MAGEA10, MAGEA3, MAGEA6, MAGEC2, MAGED4, MAGEF1, MAGI1, MAPK11, MAPK3, MAPT, MARCHF9, MARCO, MAST2, MBD4,
MCC, MCOLN2, MCPH1, MED12, MED13, MED18, MED24, MEIS3, METAP1, METTL23, MFHAS1, MGMT, MGST1, MICALL2, MICB, MIER2, MINDY1, MINDY3, MINDY4, MINK1, MISO1, MKS1, MLXIPL, MMD, MMEL1,
MMP15, MOB3B, MOV10, MPDU1, MPLKIP, MPP2, MPP3, MRM1, MRPL10, MRPL38, MRPL41, MRPL52, MRPS23, MSH5, MSI2, MSL1, MSRA, MSRB2, MSX2, MTFP1, MTMR1, MTMR11, MTMR4, MTMR9, MTX1,
MUC17, MUC3B, MYD88, MYL5, MYO15B, MYO18A, MYO19, MYO1D, MYO5C, MYOM3, MYT1, N4BP1, NAA38, NACAD, NAGLU, NAGPA, NANOS3, NAT8, NBDY, NBR1, NCAPG, NCOA3, NDN, NDUFA13, NDUFAF3,
NDUFB5, NDUFB6, NECTIN2, NEIL2, NEIL3, NEK8, NF1, NFE2L1, NFE2L3, NHERF2, NIBAN2, NINL, NIT1, NKIRAS2, NKX2-5, NLGN4X, NLRP2, NME2, NME4, NMT1, NOD1, NOXA1, NPAS2, NPBWR1, NPEPPS,
NPPC, NPR1, NR0B1, NR1D1, NR4A1, NSF, NT5C, NT5C3B, NT5M, NTN1, NUDCD3, NUDT1, NUDT5, NUFIP2, NUMA1, NUP42, NUP85, OASL, OBSCN, OCEL1, OGDH, OGFOD3, OSBPL7, OSCAR, OXLD1,
P2RX4, P2RX5, P2RY2, P3H4, P4HA3, P4HTM, PABPC5, PAGE2, PAGE5, PAIP2B, PAQR6, PAQR9, PARD6G, PARP10, PARP12, PARP3, PAX9, PBXIP1, PCDHB12, PCDHB16, PCDHB2, PCDHB3, PCDHB4, PCDHB5, PCDHB6,
PCDHGB3, PCDHGB4, PCED1A, PCGF2, PCTP, PDK2, PDK4, PDPN, PELP1, PEPD, PGGHG, PGM2L1, PHB1, PHF12, PHF21B, PHLDB3, PHYH, PICK1, PIGS, PIGZ, PINK1, PIP4K2B, PITRM1, PKIG, PKN3,
PLA2G15, PLA2R1, PLAAT2, PLAAT3, PLAAT4, PLAC1, PLEKHA4, PLEKHA7, PLEKHH1, PLEKHH2, PLEKHH3, PLEKHM1, PLPP2, PLPP3, PLPPR3, PML, PMS2, PNPO, PODXL, PODXL2, POLD4, POLDIP2, POLG2, POLM, POU3F3,
PPFIA3, PPL, PPM1N, PPP1R37, PPP1R9B, PRAME, PRCD, PREX1, PRICKLE1, PRKAA2, PRKD2, PROCA1, PRPF38B, PRPH2, PRR5L, PRRG4, PRRT3, PRSS21, PRSS23, PSMA2, PSMB3, PSMB5, PSMB9, PSMC5, PSMD11,
PSMD3, PTGER2, PTGFR, PTGIS, PTGR1, PTK7, PTPRH, PTPRS, PTRH2, PYGO1, RAB27B, RAB29, RAB34, RAB3D, RAB3IL1, RAB5C, RAD51C, RAD51D, RAD54L2, RAD9A, RAG1, RANBP17, RAP1GAP2, RAPGEFL1, RARA,
RARG, RARRES2, RASAL3, RCAN3, RCOR2, RECQL5, REEP2, RETREG3, RFFL, RFT1, RHBDL2, RHEBL1, RIC1, RIMS3, RIN3, RING1, RNF122, RNF123, RNF138, RNF144A, RNF17, RNF181, RNF19B, RNF31, RNFT1,
ROBO3, ROGDI, RPA3, RPAP1, RPH3AL, RPL23A, RPP21, RPP25, RPP38, RPS5, RPS6KA1, RRAGC, RRAGD, RRAS, RSKR, RTL8B, RTN4RL2, RTP4, RUMY4, RUNDC1, RUNX3, RWDD4, RXRB, S100A2, S100A4,
S1PR2, SACK1G, SARM1, SBK3, SCAMP5, SCARA3, SCPEP1, SCRN1, SCRN2, SDF2, SDHC, SDK1, SDR42E1, SDSL, SEC14L2, SEC61A2, SEL1L3, SELENBP1, SELENOW, SELPLG, SEMA6C, SEMA7A, SEPTIN9, SERPING1, SERTM2,
SESN3, SETBP1, SFMBT2, SGPP2, SGSH, SGSM2, SH2B2, SHANK3, SHH, SHISA5, SHOX2, SIAH3, SIRPG, SIRT3, SKIC2, SLC12A8, SLC15A3, SLC16A13, SLC16A2, SLC17A7, SLC18B1, SLC1A1, SLC1A7, SLC22A17, SLC22A23,
SLC25A11, SLC25A35, SLC25A37, SLC25A4, SLC26A11, SLC26A6, SLC27A3, SLC2A10, SLC2A11, SLC30A1, SLC35B1, SLC35B2, SLC35G2, SLC38A1, SLC38A5, SLC43A1, SLC44A2, SLC45A4, SLC46A1, SLC52A3, SLC67A1, SLC68A1, SLC9A7, SLCO2A1, SLFN12,
SLFN5, SMAD7, SMCR8, SMG8, SMIM44, SMTNL1, SNF8, SNPH, SNRPB, SNRPN, SNTG1, SNX10, SNX11, SNX25, SOAT2, SOX13, SPACA3, SPAG5, SPAG9, SPATA20, SPATC1L, SPCS1, SPIRE2, SPOCK1, SPOP,
SPSB1, SPTBN5, SQOR, SQSTM1, SRPX2, SSC5D, SSH1, SSH2, ST8SIA2, STAM, STARD3, STARD3NL, STAT3, STAT5A, STAT5B, STEAP2, STK4, STOX2, STRA6, STRADA, SULT1A1, SUMF2, SUN1, SUOX, SUPT4H1,
SUPT6H, SUZ12, SV2A, SVIL, SWAP70, SYBU, SYK, SYMPK, SYNRG, SYT1, SYTL4, TAF15, TAF6L, TAOK1, TAPBPL, TATDN2, TBC1D3L, TBCD, TBKBP1, TBX3, TEDC2, TESK2, TEX13D, TEX15, TFPT,
TFR2, THBS3, THRA, THTPA, THY1, TLCD2, TLE6, TLR2, TLR3, TM4SF19, TM7SF2, TMC7, TMEM101, TMEM102, TMEM106A, TMEM150C, TMEM179B, TMEM200C, TMEM219, TMEM229B, TMEM39B, TMEM53, TMEM63A, TMEM86A, TMEM92,
TMEM97, TMEM98, TMSB15B, TMUB2, TNFRSF11B, TNFRSF14, TNFSF12, TNKS, TNRC6C, TOM1L1, TOMM40L, TOMM7, TP53I13, TP53I3, TP73, TPCN2, TRA2A, TRABD2A, TRAF3, TRAM1L1, TRANK1, TRAPPC11, TRAPPC5, TRIB1, TRIM25,
TRIM26, TRIM36, TRIM37, TRIM47, TRIM65, TRO, TRPM4, TSC1, TSNARE1, TSPAN15, TSPAN6, TSPY10, TTC28, TTC9B, TUBA1A, TUBB4A, TUBG1, TUBG2, TUSC3, TUT1, UAP1L1, UBA7, UBE2L6, UBE2M, UBE2O,
UBE2Z, UBL7, UBQLNL, UFSP2, ULK3, UNC119, UNC13B, UNC13D, UNC93B1, UNK, URGCP, USF1, USH1C, USP19, USP6NL, UTP6, VAT1, VCX3A, VEGFB, VEGFC, VHL, VILL, VMA12, VMP1, VNN2,
VPS16, VPS25, VPS33B, VPS37A, VPS37C, VSIG10L, VSIR, VTN, VWDE, WAC, WASF3, WBP1L, WBP2, WDR31, WDR37, WDR47, WDR72, WDR83, WFS1, WHRN, WIPF1, WIPF2, WIPI2, WLS, WNT3,
WWC2, XAB2, XAGE1A, XKR8, XRCC3, XYLT1, XYLT2, YEATS2, YPEL4, ZBTB40, ZBTB42, ZBTB46, ZBTB47, ZC3H10, ZC3H12B, ZC4H2, ZCCHC3, ZDHHC1, ZDHHC2, ZDHHC23, ZDHHC4, ZER1, ZFP90, ZFYVE1, ZFYVE26,
ZGLP1, ZMAT1, ZNF207, ZNF215, ZNF257, ZNF274, ZNF316, ZNF324B, ZNF334, ZNF385D, ZNF415, ZNF426, ZNF429, ZNF442, ZNF444, ZNF501, ZNF503, ZNF541, ZNF547, ZNF558, ZNF584, ZNF585B, ZNF592, ZNF596, ZNF610,
ZNF620, ZNF629, ZNF641, ZNF652, ZNF670, ZNF687, ZNF726, ZNF747, ZNF844, ZNF846, ZNF85, ZNF862, ZNFX1, ZNHIT3, ZNRF2, ZSCAN18, ZSCAN5A, ZSCAN5B, ZSWIM9, ZYG11A
